# Genes Down-Regulated In Expression In Cerebellum Of 24 Mon Ataxin-2 KO Spinocerebellar Ataxia 2 Mice GSE55177

Organism: Homo sapiens
Source: Enrichr library HDSigDB Human 2021
Set type: gene signatures collected for Huntington's disease research
Resource: https://www.hdinhd.org/

Genes (272):
ABCC12, ABI3BP, ACSS1, ADAM1A, ADAMTS3, AFF1, AFG2B, AJAP1, ALDH2, ALDOC, ALPK2, ALS2, ANK2, ANKRD33B, ANKS1B, APOD, AR, ARHGAP26, ARHGAP31, ARHGAP32, ARHGEF33, ARRDC2, ATP10A, ATP2C1, ATP8A1,
ATXN2, B3GALT1, B3GALT6, B3GNT5, BACE1, BCAT1, BEAN1, BID, BRI3BP, CABLES1, CALB1, CAMK4, CD59, CD99L2, CDC20, CDKN1B, CEBPD, CENPB, CEP162, CEP72, CHIC1, CHM, CHML, CIART, CISD2,
CIT, CLDN34, CLMN, CMYA5, CORO6, CPNE8, CREG1, CRIPTO, CRIPTO3, CRLF2, CTXN3, CYS1, CYTH3, DAGLB, DBNDD2, DCTD, DCTN4, DIAPH2, DMP1, DPH5, DYNLL1, EBF2, EIF5A2, ELMO2, EPS8L1,
ETNPPL, EVA1A, F3, FAM107A, FAM107B, FAM241A, FAM81A, FAR2, FGF11, FMO2, FOXO3, FSCN1, FUNDC2, GALC, GARNL3, GGCT, GNAL, GNG4, GPR176, GRIA3, GRIK1, GRIP1, H2AC18, H2AC19, HAUS2,
HEBP2, HES3, HFE, HOMER3, HSPA1A, HSPA1B, HUNK, ICMT, IGFBP6, IL15, IL1RAP, IVD, JMJD7, JMJD7-PLA2G4B, KALRN, KCNG4, KCNMA1, KDM5B, KIAA1217, KIF5B, KITLG, KLHL42, KRT25, LGR5, LHFPL3,
LMAN1, LPGAT1, LTBP2, LY86, MAP7D2, MARCHF4, MCM6, MCM8, MERTK, MGAT5, MPZL2, MRPL9, MT1X, MT2A, MTX3, MXRA7, MYCL, MYCLP1, MYO7A, NAA11, NECTIN4, NEFH, NEU2, NEUROD6, NEXN,
NFKBIA, NINL, NIPSNAP2, NLK, NORAD, NRIP2, NRIP3, NRK, NUDT16, OGFRL1, OLFM4, OPN3, P2RX7, PAK3, PAQR7, PCDHB4, PCDHB5, PDE1C, PDE5A, PDIA3, PEBP1, PEX13, PGR, PHACTR2, PLA2G4B,
PLAAT1, PLCXD2, PLEKHD1, PLXDC1, PPARGC1A, PPCDC, PPIP5K1, PPM1E, PPP1R2, PPP1R2B, PPP1R2P1, PRKAB2, PRL, PROCR, PRR5, PRRT4, PSD2, PTCHD4, PTHLH, PTPN2, QKI, RABIF, RASSF2, RET, RGS7BP,
RGS8, RIOK1, RIOK2, RNF157, RNF39, RO60, RORA, RPL17, RSPH10B, RSPH10B2, SAMD12, SASS6, SCN2B, SCN4B, SEMA7A, SERINC3, SHANK2, SHISA4, SHISA6, SHISA9, SHROOM3, SLC12A8, SLC1A2, SLC22A15, SLC35A5,
SLC5A1, SLCO4A1, SLX1A, SLX1B, SMCO3, SMIM10L1, SNRNP200, SNX5, SPON1, SRD5A3, STARD4, STEAP2, STIL, SUB1, SUGCT, SYCP1, SYNPO2, SYT4, TEX261, TH, THEM4, THYN1, TIA1, TJP2, TMEM204,
TMEM243, TMEM25, TMEM255A, TMEM47, TNNI1, TRABD2B, TRIM9, TSPAN11, TTC39B, TXNL4A, UBASH3B, UBB, UBC, UHMK1, VIPR2, WWOX, ZBTB16, ZDHHC14, ZNF235, ZNF365, ZNF593, ZNF880

Study: GSE55177
